Organism: Homo sapiens
Source: Enrichr library LINCS L1000 CRISPR KO Consensus Sigs
Set type: genes differentially expressed after knockdown, knockout, mutation or overexpression of the named gene
Resource: https://maayanlab.cloud/sigcom-lincs/#/Download

Up-regulated or higher (246):
ATP5IF1 LSM1 TAGLN SIRT3 ATP8B1 HOPX ATP6V1D MBOAT7 PTGS2 MREG MSLN CA12 RBBP4 MAN1A1 BTNL8 SPRR3 TXN GOLGA8A TMEM131 RPS17 WT1 ITGAE LY75 ATP5PD FLT3
MALL RASGRP3 NPM3 LIMS1 RPS26 CXCL14 SPINK4 PSMB3 CHMP7 METRN CLTB CRABP2 CXCL8 DKK1 KLF6 CD55 PRAME TBX3 GAPDH MARCKSL1 LRP4 VDAC2 POU4F1 PCLAF HS2ST1
EIF2S3 DMAC2L RASA4 SPINK5 IFT25 RAN CA2 MPO IL27RA RGS13 LMO2 UGT2B17 CTTN CES3 CPT1A EPCAM UXT ISYNA1 HSBP1 YWHAB PRKD3 ZDHHC6 PI3 GALNT12 FBLN5
COX4I1 UQCRC2 PCSK1 P2RX5 TPRKB DNAJC12 EIF3K F2RL1 RREB1 TCIM LRBA PABPC3 TFF3 TPH1 GNAS CHIC2 GAL HEY1 OLFM1 TSEN34 SPINK2 BRCA1 RPL13 PRPS2 SLC26A3
CNOT8 TBL1XR1 MED13L TNFAIP3 ATP5F1E GPA33 TXNL1 AREG CCL21 MOB4 ACTA2 TXNDC9 RACK1 RNF125 PRELID3B IGFBP2 RPL36 GULP1 SGK1 ASF1A SERPINB5 TRIM14 POLD4 SI BCL10
NPIPB3 ZG16 CHGB CLNS1A BPIFA1 AQP3 SCNN1B LXN PAPSS2 IFNGR1 SEL1L3 LSM5 ATP5MG NEFM COX7B ACSL5 S1PR1 NTRK2 UQCRH PRSS3 EEF1D NDNF CXADR COQ10B LAMTOR3
DHRS11 MYH11 B2M PLEK2 AQP4 SORL1 HOXC6 DSG1 MUC5B PODXL OXTR OLA1 FCGBP TRH PPP1R16B TYRP1 IKBKE TFDP1 NEDD9 MAP7 EDN3 CEMIP WDR7 KRT1 BEX3
TFPI DLD QPCT KRT20 CEACAM7 UBE2E3 CLEC11A POMZP3 CLCA1 NUSAP1 MAGEA3 CTSE SMC1A SRGN GPX7 RUFY2 ESR1 MEP1A HOXB7 CEACAM5 TAOK1 IL1R2 PSMA1 CCND2 CYTL1
HAL MUC2 CRIP1 AKAP7 MAB21L2 GSTP1 PTTG1 GLTP MT3 ASCL1 ATP5MC3 MTUS1 PAK1 DPP8 NPM1 COX5A CARTPT YAF2 ASAP1 MSX1 FOXG1 TMEM204 CYC1 CIB1 ISG20
NT5E PTX3 SSR3 WFDC1 PSMA6 PCM1 FABP4 SCNN1A PUF60 SAT1 DAXX RPL35 FKBP10 COX5B TCF7 PCYOX1L GREB1 TFF1 HBB STAR NAT1

Down-regulated or lower (240):
FAM8A1, PPP3CB, SYNE1, TNFSF10, RPS4Y1, EFEMP1, TF, RPS6KA5, TNFRSF12A, CTSK, ZNF423, SPART, FUT9, PLBD1, CRYAB, RYBP, DPP4, SYNGR3, COL4A5, TCEAL2, CXCL13, PSAP, FCGR2C, DAPK1, ALDH2,
GZMB, CTSZ, SOX9, SERPINB2, BTK, AKAP12, IL7R, RNF167, AHR, UBQLN2, ENO2, PPP1R3C, RBP4, CXCL10, KLHDC3, SVIL, MNDA, GATM, CXCL9, CD48, APOD, PALMD, FIS1, AKR1C2, CFI,
FASN, HLA-DQA1, ZNF395, CAVIN1, RAP2A, IVNS1ABP, IDO1, GC, CRISPLD2, ITGA4, TUFT1, ZNF91, JCHAIN, TRIB2, QKI, REG1A, FGL2, RIN2, VTCN1, PFN2, CAP2, KAZN, EFHD1, PDZRN3, BHMT2,
OPTN, GSAP, HSD11B1, MS4A4A, CNN3, FST, ITIH2, GZMA, ECM2, RRS1, COCH, RNASE1, HLF, DEFB1, S100A12, PLPP3, SNCA, CFB, AMOTL2, MEIS2, AKAP1, ERAP2, CXCL11, ITGB4, LMNA,
ENPP2, TLN1, AK4, ANXA3, ERBB4, TLR1, KDM5D, EPHX1, HSPA6, APOL1, TJP2, ZBTB18, LCN2, RCAN2, AZGP1, TPSB2, CP, CDH3, SORT1, CAV2, SNX7, GPRC5A, RNF128, CAV1, GPNMB,
NCF2, ERBB3, STK26, DPYD, PLXNB2, SFRP1, KMO, SLAMF7, SSBP2, NEFH, CCL8, RARRES2, AMBP, KRT23, CFH, C5AR1, MZB1, PMP22, HNMT, RTN2, C1QA, GBP1, ADGRL2, SERPING1, COL9A2,
BTG1, FCN1, AKR1C1, ANGPTL2, PDGFC, PTP4A3, ALB, GSDME, TMEM176B, TPSAB1, ACSL1, SNX10, NACC2, FCGR2B, SAMSN1, GUCY1B1, ZFP36L1, HILPDA, CD14, G0S2, NXN, ACP5, RHOBTB3, KAT2B, GPX3,
PLOD2, CYP1B1, DCN, ARHGAP29, CUEDC1, COLEC12, FCER1G, CD86, CPVL, FCGR2A, ADA2, BTG2, PPP1R1A, PRUNE2, KANK1, BBX, CNPY3, PLAAT3, SRC, PDE4DIP, TRIP6, AKR1C3, IFRD2, IGFBP3, ALDH4A1,
PLK2, DIP2C, RRAGD, DEPP1, SORBS1, LILRB2, TBC1D9, TYMP, MCTP1, CYBB, ALOX5, ALDH1A3, EIF1AY, AQP9, ALDH1A1, CCL4, TICAM1, PLD3, DIXDC1, ENPP4, COQ8A, NR1D2, TMPRSS3, CACNA1A, CLGN,
TDO2, LDOC1, RGL1, CHRDL1, ENAH, PEG10, CDKN1B, GUCY1A1, TES, BAMBI, ID4, ACKR3, MBP, PER3, CEBPD

Gene list: MFSD2A
